Gene list: LJP006 LNCAP 24H-AZD-5438-10
Species: Homo sapiens
Database: Enrichr library LINCS L1000 Chem Pert
Set type: genes differentially expressed after treatment with a drug or compound
Resource: https://clue.io/

Up-regulated or higher (150):
ENSA ABCA1 TGFB1 MMP9 SMYD3 RAP2C IGFBP3 ADH1B PTGS1 TRIB2 H1-2 AAMDC WFDC2 SERPINF1 NQO2 COL10A1 IGFBP2 HLA-DQA1 MEIS2 DST CCN2 APOBEC3G HLA-C HLA-DQB1 SNX10
NPIPB3 LRRC17 LGALS3 VAMP7 STC1 GPNMB CADM1 NR2F1 MMP19 ALDH5A1 ADD3 ISG15 RHOV ANKRD36B IFITM1 AKR1C1 PCK1 RIDA FGFR3 IFI30 LDHB TMBIM6 TPP1 GFUS CHI3L1
THBS2 AREG LGALS3BP CTTN ASPN CCL5 GPX3 CD74 C1orf54 NR4A2 RGCC GFOD1 HMGN5 SLC25A1 COL3A1 ATG12 TNFRSF21 TIMP3 TUSC3 DPYSL3 SFRP4 ATF3 AMFR BSG MSRB1
APOE FOLR1 TCL1A IDS METRN PLAT EGR1 GABARAPL1 REL LYN C5AR1 IER3 DNAJC6 TENT5A COL5A2 IGFBP7 CPB1 PRKAR2B TRA2A AHCY FOSB AGL GUSBP3 CDKN1C EPCAM
SYK HLA-B MFAP2 LOC100272216 GSTP1 CXCL8 WT1 FOS EPHX1 MMP1 TTC3 FABP4 COL18A1 PLVAP AP3S1 GUK1 VEGFA G0S2 PTN COL1A1 COL6A3 FABP5 CETN2 GPM6A ALOX5
RABGAP1L MAN2B1 PLBD1 SH3BGRL GLT8D2 PSMB9 MME TYROBP HP FST HLA-G MSLN AKR7A3 CSTA LTA4H CYBRD1 RBP1 ENPEP MX1 MT1F HLA-E RGS5 ENO2 INHBA AKR1C2

Down-regulated or lower (128):
MYC, GRB10, USP7, WDR82, INHBB, SNRNP40, ERBB2, HSPH1, NET1, SOX9, SNAP25, MUC5B, YWHAE, ILF3, CXCL14, TFAM, RAD23B, TBP, CDC25A, RRAGA, CKS2, CD164, JCHAIN, CDKN1B, LMNB1,
IDI1, PLCB4, CCNB2, CHMP7, FCGBP, DAG1, TFAP2A, DDIT4, ECT2, ARF6, CNOT7, MED1, ATP1B1, CHORDC1, USP22, USP1, TOB1, CANT1, ASCC3, SLC7A1, RAE1, GCH1, SESN1, CD24, RPL39L,
GLOD4, PNP, PSMD11, NKX3-1, RAB14, PRP4K, CDC20, DEPDC1, SCAND1, TNFRSF10B, CEACAM5, MB, H2AX, ATP6V1B2, AMD1, RNPS1, PSMD3, NRIP1, DNAJB1, UTP3, HSPA5, HOXC6, RPF1, SYNCRIP, XBP1,
RNMT, EZH2, PIP4K2B, CDC123, FOXO3, NGDN, TMEM97, CRK, SCEL, EIF4E, TM4SF1, PTP4A1, DLK1, DNAJA1, ARHGEF3, TOMM70, KRT23, B3GNT1, GEMIN4, KIF20A, MAK16, CEBPA, UBE2C, IMP3, ACTA1,
TRAPPC3, NUP62, PLAC8, ADGRG6, PCNA, ACSL3, G3BP2, LIMCH1, CCNA2, NFIB, HMGB2, ARL6IP1, MPZL1, AKAP1, RFK, HSPA8, NFKBIA, CDC25B, TXLNA, C1orf116, ABCF3, NOL11, DKK1, BAG3, GPATCH8,
TSPYL1, MYBPC1, CA12
